# CRCGN010_HEPG2_24H:F20

Organism: Homo sapiens
Source: Harmonizome dataset Carcinogenome Chemical Perturbation Carcinogenicity Signatures
Set type: small molecule perturbation
Association: gene-small molecule perturbation associations by differential expression of gene following small molecule perturbation
Measurement: gene expression by L1000 assay

furfural 19.4 um perturbation at 24 h in HEPG2 (Carcinogenome)

Increased expression (29):
- CXCL2 (C-X-C motif chemokine ligand 2)
- ATP11B (ATPase phospholipid transporting 11B (putative))
- STAP2 (signal transducing adaptor family member 2)
- NR3C1 (nuclear receptor subfamily 3 group C member 1)
- DYNLT3 (dynein light chain Tctex-type 3)
- ABCC5 (ATP binding cassette subfamily C member 5)
- PPARG (peroxisome proliferator activated receptor gamma)
- TEX10 (testis expressed 10)
- PNKP (polynucleotide kinase 3'-phosphatase)
- SFTPB (surfactant protein B)
- IKZF1 (IKAROS family zinc finger 1)
- NUDT9 (nudix hydrolase 9)
- EVL (Enah/Vasp-like)
- NOSIP (nitric oxide synthase interacting protein)
- BAX (BCL2 associated X, apoptosis regulator)
- BPHL (biphenyl hydrolase like)
- IKBKE (inhibitor of nuclear factor kappa B kinase subunit epsilon)
- H2BC12 (H2B clustered histone 12)
- DNMT3A (DNA methyltransferase 3 alpha)
- GATA2 (GATA binding protein 2)
- MAP3K4 (mitogen-activated protein kinase kinase kinase 4)
- CHN1 (chimerin 1)
- DDX42 (DEAD-box helicase 42)
- COPS7A (COP9 signalosome subunit 7A)
- AHSG (alpha 2-HS glycoprotein)
- SRC (SRC proto-oncogene, non-receptor tyrosine kinase)
- HMOX1 (heme oxygenase 1)
- SAE1 (SUMO1 activating enzyme subunit 1)
- APOA2 (apolipoprotein A2)

Decreased expression (22):
ZNF586, LRPAP1, LDHD, ARID5B, ZDHHC6, VAT1, TIMM9, TLR4, CCDC86, OXA1L, TM9SF3, WDR7, RNF167, HMG20B, RRP12, CUTA, CTNND1, TMEM39B, GDF9, SLC22A2, TMEM260, FIS1
